Organism: Homo sapiens
Source: Harmonizome dataset CMAP Signatures of Differentially Expressed Genes for Small Molecules
Set type: small molecule perturbation
Association: gene-small molecule associations by differential expression of gene following small molecule perturbation
Measurement: gene expression by microarray

Increased expression (98):
SEZ6L, PCDHGA10, LRRTM2, GP6, CLCN6, CYP4F12, CEND1, EGR1, OASL, NID1, ZNF10, EGR2, ZNF518A, LAMB4, PSTPIP1, NR4A1, HSPA6, SH2D2A, LGSN, FGF18, GVINP1, DUSP1, TESPA1, MCAM, TRIM15,
ISG20, BTF3P11, SLC1A3, TENT5C, EPOR, CYP3A5, NR4A2, KLF2, RORA, TAOK2, EGFR, PER1, A2M, NR1H4, ATP8A2, HIVEP3, ATF3, HCLS1, HBEGF, FUT7, GLRX, PHLDA1, MAFF, PPP1R15A, CYP2B6,
HNF4A, KIR2DS1, EDN1, FOS, RUFY3, PMAIP1, AKR1C1, BHLHE40, ZNF407, IER2, RALYL, H3C2, RNASE4, ANG, SELP, RAMP2, FOSB, PCK1, PLEKHF1, FGFBP1, NR4A3, RUNX1, TEX14, N4BP2L1, KLF6,
ACACB, F5, RGS2, IFIT1, IRS2, AP3B2, MC5R, ALPG, BIRC3, RBMS2, ADH1A, HOXA11, JUN, TNFAIP3, DDIT3, ZIC3, MTHFR, PALM, PACC1, KIF21B, CD83, GEM, LRRC8B

Decreased expression (99):
NIP7, PUS7L, NALF1, ZNF37BP, ZSWIM1, LINC00115, ROM1, OTUD3, PACS1, CACNA2D2, FBXO31, UPK3B, DBNDD1, CLGN, ANKRD36, MYO1F, LHX1, GLI3, C1QTNF3, AGMAT, MTCP1, RNPEPL1, VASH2, DOK5, SIRAL2,
SMG1, APOLD1, DBR1, HDAC11, GRPR, TNFRSF11A, PLEKHA2, WDR76, SCUBE2, CBL, GRAMD1C, P2RY6, ECHDC3, NLRX1, KIAA0319L, ANKH, UCHL1, PPP2R3B, MBTD1, GNG4, MMP2, R3HCC1L, PCDHA6, SPIN1, DNAJC17,
LIAS, MSANTD2, CLN6, LY6G6C, TRAPPC14, CHML, NALF2, GEMIN8, ASB7, TMEM120B, TFAP4, WWC2, AP1S1, TMEM158, H1-4, CLSTN2, ZNF286A, SENP7, KCNF1, CBX8, SCRN3, MYL12A, NME5, UTP20, CNGB3,
VPS9D1, FBXO2, AP1AR, SCYL2, ITGA3, EPB41L5, SMAD5, GUSBP3, GPR27, XPNPEP3, PRRG4, ZW10, RAB3IL1, LIN7A, PCDHB13, TCN1, GATC, STAG3L4, KANSL1L, SUV39H2, NPTX1, QPCTL, TM7SF3, PRKCE

Gene list: trimipramine-4163
